Organism: Homo sapiens
Source: Enrichr library LINCS L1000 Chem Pert
Set type: genes differentially expressed after treatment with a drug or compound
Resource: https://clue.io/

Up-regulated or higher (163):
PTGS1, DAB2, TPM1, C14orf132, DCN, TXNIP, CDIPT, BNIP3L, NNMT, TFPI, SAT1, NDRG1, RIOK3, EPAS1, CHIC2, TIMP2, TCEAL4, PHF20, H1-0, DEPP1, EFNA1, CD9, STC1, RAB40B, CDH1,
DKK3, KLHL24, ALDH6A1, PLIN2, AHNAK, MT1F, PXDN, APOD, TNS3, C1RL, SERPINF1, JUP, GDI1, TPP1, IRS1, ETHE1, PDCD4, GAA, MAFF, RAB5B, HMOX1, CTSK, KLF9, GSN, FHL1,
SULF1, DHRS3, WDR45, WIPI1, PAPSS2, YPEL1, SOX4, VAT1, TSC22D3, GPNMB, TNIP1, VNN1, SH3BGRL, ANGPTL2, NT5E, GADD45B, IGFBP2, MFAP5, SNCA, RTL8C, GPX4, CD163, GULP1, PIK3IP1, FOXO4,
CXCR4, PSD3, GABARAPL1, MYO1D, NUPR1, SEMA3C, DIAPH2, RGCC, SYNE3, TP53I3, RNASE4, IFITM1, CEP57, H2AC25, VTCN1, FXR1, CALCOCO1, TFPI2, F11R, HLA-DQA1, SNHG32, YPEL5, FEZ1, ZNF277, EGFR,
FAXDC2, POLD4, CCNG2, CAMLG, SLC38A2, ACKR3, ADIPOQ, F13A1, SLC1A1, GLUL, OPTN, FKBP1B, LAPTM5, RASGRP1, ST6GALNAC2, HPGD, CTDSPL, FABP4, CLEC2B, MME, CST1, CBLB, FZD7, CD55, PTK2,
TIMP3, ORAI3, RPS6KA2, DDAH2, SLC35E2B, SOD2, ITGB4, LPAR1, SYT1, CFD, ARMCX1, IGBP1, MARCHF2, P4HTM, ITGAV, ATP9A, PNRC1, ADIRF, RRAS, H2AC6, HLA-E, ADAM10, BTG1, CDK19, HBP1,
IRS2, CFB, H2BC5, GPX3, DYNLT3, NOX4, PPL, GHR, GABARAPL2, ZBTB16, SYNE2, CD99, ADH1B

Down-regulated or lower (126):
- ZWINT (ZW10 interacting kinetochore protein)
- PHLDA1 (pleckstrin homology like domain family A member 1)
- PNP (purine nucleoside phosphorylase)
- POLR3G (RNA polymerase III subunit G)
- MSH6 (mutS homolog 6)
- BAG2 (BAG cochaperone 2)
- ELAVL1 (ELAV like RNA binding protein 1)
- SLIRP (SRA stem-loop interacting RNA binding protein)
- GINS2 (GINS complex subunit 2)
- EXO1 (exonuclease 1)
- HSPH1 (heat shock protein family H (Hsp110) member 1)
- CCT2 (chaperonin containing TCP1 subunit 2)
- LTF (lactotransferrin)
- FABP5 (fatty acid binding protein 5)
- BOP1 (BOP1 ribosomal biogenesis factor)
- FKBP11 (FKBP prolyl isomerase 11)
- EIF4EBP1 (eukaryotic translation initiation factor 4E binding protein 1)
- FAM216A (family with sequence similarity 216 member A)
- SNRPG (small nuclear ribonucleoprotein polypeptide G)
- MCM10 (minichromosome maintenance 10 replication initiation factor)
- CXCL8 (C-X-C motif chemokine ligand 8)
- MCM3 (minichromosome maintenance complex component 3)
- UAP1 (UDP-N-acetylglucosamine pyrophosphorylase 1)
- CCT5 (chaperonin containing TCP1 subunit 5)
- SNRPF (small nuclear ribonucleoprotein polypeptide F)
- GBP1 (guanylate binding protein 1)
- CDC6 (cell division cycle 6)
- AQP3 (aquaporin 3 (Gill blood group))
- UCK2 (uridine-cytidine kinase 2)
- RRS1 (regulator of ribosome synthesis 1)
- COL9A3 (collagen type IX alpha 3 chain)
- SKP2 (S-phase kinase associated protein 2)
- SSBP1 (single stranded DNA binding protein 1)
- NFIB (nuclear factor I B)
- CD320 (CD320 molecule)
- TOMM34 (translocase of outer mitochondrial membrane 34)
- CXCL1 (C-X-C motif chemokine ligand 1)
- NOP56 (NOP56 ribonucleoprotein)
- DTL (denticleless E3 ubiquitin protein ligase adapter)
- CEACAM1 (CEA cell adhesion molecule 1)
- PRMT1 (protein arginine methyltransferase 1)
- YRDC (yrdC N6-threonylcarbamoyltransferase domain containing)
- COTL1 (coactosin like F-actin binding protein 1)
- PDSS1 (decaprenyl diphosphate synthase subunit 1)
- MCM6 (minichromosome maintenance complex component 6)
- PHLDA2 (pleckstrin homology like domain family A member 2)
- CCND2 (cyclin D2)
- POP5 (POP5 ribonuclease P/MRP subunit)
- NME1 (NME/NM23 nucleoside diphosphate kinase 1)
- HSP90AA1 (heat shock protein 90 alpha family class A member 1)
- POSTN (periostin)
- BAZ1A (bromodomain adjacent to zinc finger domain 1A)
- MLEC (malectin)
- PARP1 (poly(ADP-ribose) polymerase 1)
- TFRC (transferrin receptor)
- PNN (pinin, desmosome associated protein)
- HNRNPAB (heterogeneous nuclear ribonucleoprotein A/B)
- C1QBP (complement C1q binding protein)
- TXN (thioredoxin)
- RRM2 (ribonucleotide reductase regulatory subunit M2)
- TYMS (thymidylate synthetase)
- HSPE1 (heat shock protein family E (Hsp10) member 1)
- FGFR3 (fibroblast growth factor receptor 3)
- PPIF (peptidylprolyl isomerase F)
- MCM7 (minichromosome maintenance complex component 7)
- TSR1 (TSR1 ribosome maturation factor)
- HSPD1 (heat shock protein family D (Hsp60) member 1)
- LBR (lamin B receptor)
- PFAS (phosphoribosylformylglycinamidine synthase)
- DBF4 (DBF4-CDC7 kinase regulatory subunit)
- SNAP25 (synaptosome associated protein 25)
- POLA2 (DNA polymerase alpha 2, accessory subunit)
- NETO2 (neuropilin and tolloid like 2)
- ANPEP (alanyl aminopeptidase, membrane)
- CALML4 (calmodulin like 4)
- PHGDH (phosphoglycerate dehydrogenase)
- CTPS1 (CTP synthase 1)
- CENPU (centromere protein U)
- ABCE1 (ATP binding cassette subfamily E member 1)
- ATP5MC1 (ATP synthase membrane subunit c locus 1)
- SRSF1 (serine and arginine rich splicing factor 1)
- TRIP13 (thyroid hormone receptor interactor 13)
- AMD1 (adenosylmethionine decarboxylase 1)
- UBE2S (ubiquitin conjugating enzyme E2 S)
- PAICS (phosphoribosylaminoimidazole carboxylase and phosphoribosylaminoimidazolesuccinocarboxamide synthase)
- NOLC1 (nucleolar and coiled-body phosphoprotein 1)
- LIG1 (DNA ligase 1)
- WDR77 (WD repeat domain 77)
- CDC25A (cell division cycle 25A)
- PCNA (proliferating cell nuclear antigen)
- SORD (sorbitol dehydrogenase)
- GINS1 (GINS complex subunit 1)
- S100A2 (S100 calcium binding protein A2)
- MYBL2 (MYB proto-oncogene like 2)
- ATP1B1 (ATPase Na+/K+ transporting subunit beta 1)
- BCLAF1 (BCL2 associated transcription factor 1)
- CCT3 (chaperonin containing TCP1 subunit 3)
- LRRC59 (leucine rich repeat containing 59)
- TNC (tenascin C)
- SLC25A13 (solute carrier family 25 member 13)
- RFC2 (replication factor C subunit 2)
- MCM5 (minichromosome maintenance complex component 5)
- SRM (spermidine synthase)
- TSPAN8 (tetraspanin 8)
- DUSP2 (dual specificity phosphatase 2)
- DNAJA1 (DnaJ heat shock protein family (Hsp40) member A1)
- PSAT1 (phosphoserine aminotransferase 1)
- MCM2 (minichromosome maintenance complex component 2)
- CYCS (cytochrome c, somatic)
- RFC3 (replication factor C subunit 3)
- EIF2S1 (eukaryotic translation initiation factor 2 subunit alpha)
- MCM4 (minichromosome maintenance complex component 4)
- PUS7 (pseudouridine synthase 7)
- POLR1G (RNA polymerase I subunit G)
- TMX1 (thioredoxin related transmembrane protein 1)
- KCNJ15 (potassium inwardly rectifying channel subfamily J member 15)
- CACYBP (calcyclin binding protein)
- MAP2K3 (mitogen-activated protein kinase kinase 3)
- FEN1 (flap structure-specific endonuclease 1)
- SEC23B (SEC23 homolog B, COPII component)
- EZH2 (enhancer of zeste 2 polycomb repressive complex 2 subunit)
- SRSF7 (serine and arginine rich splicing factor 7)
- CSE1L (chromosome segregation 1 like)
- POLE2 (DNA polymerase epsilon 2, accessory subunit)
- PGC (progastricsin)
- FOSL1 (FOS like 1, AP-1 transcription factor subunit)

Gene set: LJP006 MCF10A 24H-GSK-2126458-0.04
